Organism: Homo sapiens
Source: Enrichr library LINCS L1000 Chem Pert
Set type: genes differentially expressed after treatment with a drug or compound
Resource: https://clue.io/

Up-regulated or higher (30):
- ADH5 (alcohol dehydrogenase 5 (class III), chi polypeptide)
- ITGBL1 (integrin subunit beta like 1)
- SMARCA4 (SWI/SNF related BAF chromatin remodeling complex subunit ATPase 4)
- PLPBP (pyridoxal phosphate binding protein)
- CD33 (CD33 molecule)
- CA5BP1 (carbonic anhydrase 5B pseudogene 1)
- PNP (purine nucleoside phosphorylase)
- ISYNA1 (inositol-3-phosphate synthase 1)
- DSG2 (desmoglein 2)
- CARMIL1 (capping protein regulator and myosin 1 linker 1)
- GHR (growth hormone receptor)
- GABRA6 (gamma-aminobutyric acid type A receptor subunit alpha6)
- RRAGA (Ras related GTP binding A)
- DDR2 (discoidin domain receptor tyrosine kinase 2)
- CBFA2T2 (CBFA2/RUNX1 partner transcriptional co-repressor 2)
- IGHM (immunoglobulin heavy constant mu)
- DBP (D-box binding PAR bZIP transcription factor)
- ARID4A (AT-rich interaction domain 4A)
- ATP2A3 (ATPase sarcoplasmic/endoplasmic reticulum Ca2+ transporting 3)
- ATF4 (activating transcription factor 4)
- KAZN (kazrin, periplakin interacting protein)
- BAZ2A (bromodomain adjacent to zinc finger domain 2A)
- NOTCH1 (notch receptor 1)
- CASP10 (caspase 10)
- CALCRL (calcitonin receptor like receptor)
- CD4 (CD4 molecule)
- BATF (basic leucine zipper ATF-like transcription factor)
- CR2 (complement C3d receptor 2)
- CLPX (caseinolytic mitochondrial matrix peptidase chaperone subunit X)
- CDKN2A (cyclin dependent kinase inhibitor 2A)

Down-regulated or lower (8):
- ACSF2 (acyl-CoA synthetase family member 2)
- HFE (homeostatic iron regulator)
- PDE4DIP (phosphodiesterase 4D interacting protein)
- CALU (calumenin)
- NOX4 (NADPH oxidase 4)
- FEZ2 (fasciculation and elongation protein zeta 2)
- PKLR (pyruvate kinase L/R)
- EML3 (EMAP like 3)

Gene list: CPC015 MCF7 24H-lovastatin-10.0
